# isocorydine-4505

Organism: Homo sapiens
Source: Harmonizome dataset CMAP Signatures of Differentially Expressed Genes for Small Molecules
Set type: small molecule perturbation
Association: gene-small molecule associations by differential expression of gene following small molecule perturbation
Measurement: gene expression by microarray

Increased expression (100):
- A2M (alpha-2-macroglobulin)
- ABCG4 (ATP binding cassette subfamily G member 4)
- AIRE (autoimmune regulator)
- AKAP6 (A-kinase anchoring protein 6)
- ANGPTL4 (angiopoietin like 4)
- APAF1 (apoptotic peptidase activating factor 1)
- ARHGEF4 (Rho guanine nucleotide exchange factor 4)
- ARSD (arylsulfatase D)
- BCL11B (BCL11 transcription factor B)
- BCL2 (BCL2 apoptosis regulator)
- C11orf16 (chromosome 11 open reading frame 16)
- C5AR2 (complement C5a receptor 2)
- CA5B (carbonic anhydrase 5B)
- CALCR (calcitonin receptor)
- CD68 (CD68 molecule)
- CDK13 (cyclin dependent kinase 13)
- CEACAM4 (CEA cell adhesion molecule 4)
- CELA2A (chymotrypsin like elastase 2A)
- COL3A1 (collagen type III alpha 1 chain)
- COL9A3 (collagen type IX alpha 3 chain)
- CPB2 (carboxypeptidase B2)
- CRHR2 (corticotropin releasing hormone receptor 2)
- DMRT1 (doublesex and mab-3 related transcription factor 1)
- DNAI2 (dynein axonemal intermediate chain 2)
- DNAI4 (dynein axonemal intermediate chain 4)
- DNAJB5 (DnaJ heat shock protein family (Hsp40) member B5)
- ECE1 (endothelin converting enzyme 1)
- EPHB1 (EPH receptor B1)
- EPN1 (epsin 1)
- FAIM2 (Fas apoptotic inhibitory molecule 2)
- FAM234B (family with sequence similarity 234 member B)
- FGF22 (fibroblast growth factor 22)
- FGFR4 (fibroblast growth factor receptor 4)
- GABARAPL3 (GABA type A receptor associated protein like 3 (pseudogene))
- H3C11 (H3 clustered histone 11)
- HDAC6 (histone deacetylase 6)
- HEG1 (heart development protein with EGF like domains 1)
- HEMK1 (HemK methyltransferase 1, mitochondrial release factors N(5)-glutamine)
- HIC2 (HIC ZBTB transcriptional repressor 2)
- HPX (hemopexin)
- ICAM4 (intercellular adhesion molecule 4 (Landsteiner-Wiener blood group))
- IFI27 (interferon alpha inducible protein 27)
- IFI6 (interferon alpha inducible protein 6)
- IFITM1 (interferon induced transmembrane protein 1)
- IGLL1 (immunoglobulin lambda like polypeptide 1)
- IL1RN (interleukin 1 receptor antagonist)
- IQCC (IQ motif containing C)
- KCNK5 (potassium two pore domain channel subfamily K member 5)
- KIR2DL1 (killer cell immunoglobulin like receptor, two Ig domains and long cytoplasmic tail 1)
- KLHL25 (kelch like family member 25)
- LDLRAD4 (low density lipoprotein receptor class A domain containing 4)
- MADCAM1 (mucosal vascular addressin cell adhesion molecule 1)
- MAPRE2 (microtubule associated protein RP/EB family member 2)
- MBL1P (mannose binding lectin 1, pseudogene)
- MMP14 (matrix metallopeptidase 14)
- MRPS18C (mitochondrial ribosomal protein S18C)
- MUSK (muscle associated receptor tyrosine kinase)
- MVD (mevalonate diphosphate decarboxylase)
- NOVA2 (NOVA alternative splicing regulator 2)
- NRIP3 (nuclear receptor interacting protein 3)
- NSUN6 (NOP2/Sun RNA methyltransferase 6)
- OSBP2 (oxysterol binding protein 2)
- OSBPL7 (oxysterol binding protein like 7)
- PARP8 (poly(ADP-ribose) polymerase family member 8)
- PDPR (pyruvate dehydrogenase phosphatase regulatory subunit)
- PGLYRP1 (peptidoglycan recognition protein 1)
- PGLYRP4 (peptidoglycan recognition protein 4)
- PLEKHG3 (pleckstrin homology and RhoGEF domain containing G3)
- PRDX2 (peroxiredoxin 2)
- PROC (protein C, inactivator of coagulation factors Va and VIIIa)
- PTCRA (pre T cell antigen receptor alpha)
- PTGER4 (prostaglandin E receptor 4)
- PTGS2 (prostaglandin-endoperoxide synthase 2)
- QTGAL (queuosine-tRNA galactosyltransferase)
- RGS14 (regulator of G protein signaling 14)
- RGS3 (regulator of G protein signaling 3)
- RHO (rhodopsin)
- RUNX1 (RUNX family transcription factor 1)
- SCN11A (sodium voltage-gated channel alpha subunit 11)
- SEMA4A (semaphorin 4A)
- SLC6A6 (solute carrier family 6 member 6)
- SLC6A9 (solute carrier family 6 member 9)
- SMAD1 (SMAD family member 1)
- SPEF1 (sperm flagellar and cilia associated 1)
- SPHK2 (sphingosine kinase 2)
- SPRR3 (small proline rich protein 3)
- SRC (SRC proto-oncogene, non-receptor tyrosine kinase)
- STOML1 (stomatin like 1)
- STRA6 (signaling receptor and transporter of retinol STRA6)
- SUGP1 (SURP and G-patch domain containing 1)
- TAPT1 (transmembrane anterior posterior transformation 1)
- TEDAR (terminal epidermal differentiation associated RNA)
- TIMELESS (timeless circadian regulator)
- TMEM74B (transmembrane protein 74B)
- TNFRSF13B (TNF receptor superfamily member 13B)
- TRIM15 (tripartite motif containing 15)
- UNC93B1 (unc-93B1 regulator of TLR signaling)
- URB1 (URB1 ribosome biogenesis factor)
- ZFP64 (ZFP64 zinc finger protein)
- ZHX3 (zinc fingers and homeoboxes 3)

Decreased expression (99):
SYNGR3, PCOTH, COBL, ZNF862, LDHC, CPAP, FGL1, CSRNP3, NPIPB3, KCNS1, POU3F2, GAS2, NT5M, ERN2, ENTPD7, NDP, ZNF197, FAM204A, NFIX, FAM120C, ZNF286A, COLGALT2, H2AC14, PLPPR1, NPIPB15,
GAREM1, GNG4, CGREF1, UAP1L1, AFF4, IL33, AADAC, ATP8B1, MYOZ3, ZNF84, ABHD8, H2BC14, MDM4, CNGB3, DGKE, ST3GAL5, GPRIN2, PRB3, KIT, ZNF667, USP36, SECISBP2, PODXL2, PARP3, HOXB2,
TRDMT1, AURKC, WFDC2, IQSEC2, CNNM1, RESF1, RNF43, H1-3, SLC5A5, BTF3P12, HOXC5, ELMO3, H2AC18, BICC1, BEX1, CD82, H1-4, MANBA, CHRNB1, CDHR2, NALF1, B3GNT4, MYL5, CNTLN, LRRK1,
PLPPR4, PHEX, KLRG1, CLBA1, ZNF214, CBX8, ACP3, LOC257152, B4GALNT1, CISH, PRKAA2, TNFSF12, TRAIP, C14orf93, MON1B, BTBD18, PARM1, CYB5R2, PACC1, ATP8B2, H4C3, GMPR, HERC3, CHAC1
